Organism: Homo sapiens
Source: Enrichr library LINCS L1000 Chem Pert
Set type: genes differentially expressed after treatment with a drug or compound
Resource: https://clue.io/

Up-regulated or higher (170):
DMWD, DPM2, UBE2C, ZW10, IL17RC, FOXC2, CYLD, CARMIL1, ADAMTS7, BTD, SLC27A3, UBE3B, HIGD1B, CEP131, ASRGL1, NAXD, TRIM13, DTNA, VWA7, HNF4G, IFNA14, EPOR, BTBD3, GINS2, C11ORF48,
CTBP1, APOE, HNRNPH3, CSF3R, FN1, ANXA2P1, CYP51A1, DSG2, PPP2R5D, ANKRD10, IGHM, CCDC6, AKAP8L, EYA1, PHKB, ATP1A1, AMIGO2, CCDC59, RITA1, PTK2B, CGREF1, NREP, ANXA9, PPP2R5C, AASS,
AQP1, BATF, HSPH1, ARG2, ANXA2P2, CAPN10, ZNF586, NPHP4, STX1A, CALM3, CA12, SYNGR3, RFC2, CUL4B, ERLIN1, RAD50, ACAA2, ARHGAP35, SOX11, CCL25, DENR, CEMIP2, ADCYAP1, DCTD, ISOC1,
PPP2R5B, ACO2, HOMER2, PRCP, MPP3, ADRA1A, CCKAR, ATF1, ATP1B2, CD163, PTPRC, ESR1, CDHR1, ABR, EP400, PKP3, CEP85, CFH, GYS1, HSP90B1, CAPRIN1, XK, AURKA, REG1CP, PLEKHM1,
CYP46A1, MELK, CNIH3, ARHGAP28, DLGAP2, DTL, HAVCR1, KIF5C, HRH4, CLDN7, CACNA1D, ETV2, LOXL1, COPS8, FUT6, BSPRY, MAN2B1, ADH5, ELAVL1, GLRA3, GATA4, AMZ2, CCND2, FUT1, HSPG2,
A4GALT, CLDN15, GABRG2, UBQLN2, CD244, EZH1, ARIH1, SMC1A, ITM2B, AKAP9, TAF1A, DICER1, C6orf62, OXSM, SLC19A4P, C3, COPS7A, AGO2, TAF4, KIF18B, C6orf47, AAGAB, PHGDH, ASCC3, CRBN,
FAM131B, C11orf71, GTF2H2B, SLC14A2, BAX, RTCB, CCR9, DDAH2, JPT2, TBC1D1, KXD1, MPIG6B, NR0B2, LAP3, FBXL12, CA14, ATXN10, CEP104, AP2S1, NOP16

Down-regulated or lower (77):
- ABHD5 (abhydrolase domain containing 5, lysophosphatidic acid acyltransferase)
- ADAM3A (ADAM metallopeptidase domain 3A (pseudogene))
- ADAMTS8 (ADAM metallopeptidase with thrombospondin type 1 motif 8)
- AKAP13 (A-kinase anchoring protein 13)
- ARNT (aryl hydrocarbon receptor nuclear translocator)
- ASMT (acetylserotonin O-methyltransferase)
- ATF7IP (activating transcription factor 7 interacting protein)
- ATP5MG (ATP synthase membrane subunit g)
- ATP6V0A2 (ATPase H+ transporting V0 subunit a2)
- ATXN7L1 (ataxin 7 like 1)
- BAHD1 (bromo adjacent homology domain containing 1)
- BIN3 (bridging integrator 3)
- BNIP3L (BCL2 interacting protein 3 like)
- CAPN2 (calpain 2)
- CAST (calpastatin)
- CCHCR1 (coiled-coil alpha-helical rod protein 1)
- CD164 (CD164 molecule)
- CD80 (CD80 molecule)
- CDK16 (cyclin dependent kinase 16)
- CDK6 (cyclin dependent kinase 6)
- CEMP1 (cementum protein 1)
- CEP57 (centrosomal protein 57)
- CHD3 (chromodomain helicase DNA binding protein 3)
- CLSTN1 (calsyntenin 1)
- CSNK2A1 (casein kinase 2 alpha 1)
- CTNNA1 (catenin alpha 1)
- CTTN (cortactin)
- DPF2 (double PHD fingers 2)
- DPP6 (dipeptidyl peptidase like 6)
- DPYSL4 (dihydropyrimidinase like 4)
- DSP (desmoplakin)
- DUSP10 (dual specificity phosphatase 10)
- DVL2 (dishevelled segment polarity protein 2)
- EFCAB14 (EF-hand calcium binding domain 14)
- ELK4 (ETS transcription factor ELK4)
- ENOPH1 (enolase-phosphatase 1)
- EPB41L2 (erythrocyte membrane protein band 4.1 like 2)
- EPHX2 (epoxide hydrolase 2)
- FBN1 (fibrillin 1)
- FKBP4 (FKBP prolyl isomerase 4)
- FOXG1 (forkhead box G1)
- FXYD7 (FXYD domain containing ion transport regulator 7)
- GALR3 (galanin receptor 3)
- GATA1 (GATA binding protein 1)
- GJA4 (gap junction protein alpha 4)
- GM2A (ganglioside GM2 activator)
- GPRC5B (G protein-coupled receptor class C group 5 member B)
- HAND2 (heart and neural crest derivatives expressed 2)
- HLA-DRA (major histocompatibility complex, class II, DR alpha)
- HSD17B12 (hydroxysteroid 17-beta dehydrogenase 12)
- HTR3A (5-hydroxytryptamine receptor 3A)
- ICAM3 (intercellular adhesion molecule 3)
- IER3 (immediate early response 3)
- LHX1 (LIM homeobox 1)
- LPGAT1 (lysophosphatidylglycerol acyltransferase 1)
- MIR9-1HG (MIR9-1 host gene)
- NR5A2 (nuclear receptor subfamily 5 group A member 2)
- PLSCR1 (phospholipid scramblase 1)
- POLR1HASP (POLR1H antisense, pseudogene)
- PTK2 (protein tyrosine kinase 2)
- RRP1B (ribosomal RNA processing 1B)
- RTN2 (reticulon 2)
- SCRN1 (secernin 1)
- SMNDC1 (survival motor neuron domain containing 1)
- WSB1 (WD repeat and SOCS box containing 1)
- XBP1 (X-box binding protein 1)
- ZNF839 (zinc finger protein 839)
- ZNF84 (zinc finger protein 84)
- ZNF93 (zinc finger protein 93)
- ZNHIT1 (zinc finger HIT-type containing 1)
- ZP2 (zona pellucida glycoprotein 2)
- ZPBP (zona pellucida binding protein)
- ZRSR2 (zinc finger CCCH-type, RNA binding motif and serine/arginine rich 2)
- ZSCAN12 (zinc finger and SCAN domain containing 12)
- ZSCAN16 (zinc finger and SCAN domain containing 16)
- ZYX (zyxin)
- ZZEF1 (zinc finger ZZ-type and EF-hand domain containing 1)

Set: CPC006 U937 6H-chemistry 2804-10.0
